# LJP008 HA1E 24H-CX-5461-10

Organism: Homo sapiens
Source: Enrichr library LINCS L1000 Chem Pert
Set type: genes differentially expressed after treatment with a drug or compound
Resource: https://clue.io/

Up-regulated or higher (30):
AURKA, BST2, CDKN1A, CLC, DAPK1, FAM117A, HERC5, HERC6, HSD17B11, IFI27, IFI44, IFI44L, IFI6, IFIT1, IFIT3, IFITM1, ISG15, ITM2A, JAK1, KIF20A, KLK11, LTF, MX1, OAS2, PDE4DIP,
STAT1, TPD52L1, USP18, WFS1, YKT6

Down-regulated or lower (54):
AIM2, AQP3, BACE2, BIRC3, CALD1, CDC42EP3, CLU, CNDP2, CSTA, CTSB, DDIT4, EPHA3, FERMT1, FRZB, GATM, GLUL, HBB, HERPUD1, HOXC10, IGF1, IGFBP3, IGHD, IGHM, KNG1, KRT18,
KRT5, LAMC2, LOXL1, MAGEA3, MAMLD1, MMP7, MPZL2, MSMB, NEDD9, NTRK2, PALLD, PHLDA1, PLAT, PLAU, RARRES1, RGS1, RHOB, S100A2, SDC1, SLC39A6, SNAI2, SPARCL1, SULF1, TACSTD2, TGM2,
TRIM29, TSC22D3, TSPAN1, ZFP36L1
